# TRAM-34

Organism: Homo sapiens
Source: Harmonizome dataset DeepCoverMOA Drug Mechanisms of Action
Set type: drug perturbation
Association: gene-small molecule associations by differential expression of gene following small molecule perturbation
Measurement: protein expression by mass spectrometry

An organochlorine compound that has formula C22H17ClN2. (Chemical Entities of Biological Interest Ontology, CHEBI_34990)

High expression (98):
RFX2 BORA FYN DOCK11 TOB1 GLI2 COA5 ITGA7 ANKS6 NR1H2 NDEL1 ZNF226 FKBPL HMGCR CLASP1 TMC4 SLC38A2 ITGB8 RNF130 C2CD3 PLEKHJ1 NAA38 CA8 RNF13 SMAD1
LMO4 HMCN1 HTD2 ALDOA COL6A3 STYK1 PPP4R4 BOK BMP4 RGN MYO15B SH2B3 COX16 IGSF8 LUC7L2 LIME1 ZKSCAN2 ZNF367 DPP4 HAPLN3 HRH1 ZNF611 RABGAP1L TUFT1 FAT2
RGS12 VWA5B2 PTP4A2 PCMTD1 PLEKHB1 ZNF808 TFAP2E ZNF428 CCDC91 PDCD4 TMEM64 GALT XRCC5 GCSH CCP110 DAPK2 DOP1A CLGN SUPT4H1 MYO15A CDC34 MARCHF6 STYX RCAN3 NPTXR
CYP24A1 SBNO2 ADAM22 PPP1R2 AKT1S1 WIPI1 RNF8 PBXIP1 B4GALT3 UBE2R2 RCN2 LARGE2 FBXO10 CALB2 NR4A1 SEMA4G S100A2 PEG10 NRBP2 GTSF1 PCLO RMDN2 ERCC6L2

Low expression (100):
- TEN1 (TEN1 subunit of CST complex)
- APLP1 (amyloid beta precursor like protein 1)
- B2M (beta-2-microglobulin)
- MYO3A (myosin IIIA)
- KMT2B (lysine methyltransferase 2B)
- NPHP3 (nephrocystin 3)
- SGSH (N-sulfoglucosamine sulfohydrolase)
- KSR2 (kinase suppressor of ras 2)
- SLF1 (SMC5/6 complex localization factor 1)
- TRAF3 (TNF receptor associated factor 3)
- ABCA3 (ATP binding cassette subfamily A member 3)
- ARMCX5 (armadillo repeat containing X-linked 5)
- RAD54L (RAD54 like)
- SOX12 (SRY-box transcription factor 12)
- STOML1 (stomatin like 1)
- GATA2 (GATA binding protein 2)
- EPB41L1 (erythrocyte membrane protein band 4.1 like 1)
- HLA-E (major histocompatibility complex, class I, E)
- SCD (stearoyl-CoA desaturase)
- CNTLN (centlein)
- ANKRD36C (ankyrin repeat domain 36C)
- PRKD3 (protein kinase D3)
- RNF145 (ring finger protein 145)
- XRCC2 (X-ray repair cross complementing 2)
- EPB41L5 (erythrocyte membrane protein band 4.1 like 5)
- NOS1 (nitric oxide synthase 1)
- GALNT14 (polypeptide N-acetylgalactosaminyltransferase 14)
- SAXO6 (stabilizer of axonemal microtubules 6)
- NR1D2 (nuclear receptor subfamily 1 group D member 2)
- POMT1 (protein O-mannosyltransferase 1)
- PAQR7 (progestin and adipoQ receptor family member 7)
- UPP1 (uridine phosphorylase 1)
- RNF5 (ring finger protein 5)
- WNT10B (Wnt family member 10B)
- DNASE1L1 (deoxyribonuclease 1 like 1)
- LMBR1 (limb development membrane protein 1)
- TM2D3 (TM2 domain containing 3)
- GATA6 (GATA binding protein 6)
- ZNF524 (zinc finger protein 524)
- CCDC110 (coiled-coil domain containing 110)
- SET (SET nuclear proto-oncogene)
- COX10 (cytochrome c oxidase assembly factor heme A:farnesyltransferase COX10)
- MGLL (monoglyceride lipase)
- TMEM219 (transmembrane protein 219)
- CHCHD2P9 (coiled-coil-helix-coiled-coil-helix domain containing 2 pseudogene 9)
- ALDH1A1 (aldehyde dehydrogenase 1 family member A1)
- SIGMAR1 (sigma receptor chaperone 1)
- SMTN (smoothelin)
- PPP1R26 (protein phosphatase 1 regulatory subunit 26)
- BLOC1S5 (biogenesis of lysosomal organelles complex 1 subunit 5)
- GLT8D1 (glycosyltransferase 8 domain containing 1)
- CUX2 (cut like homeobox 2)
- ALK (ALK receptor tyrosine kinase)
- TPGS2 (tubulin polyglutamylase complex subunit 2)
- ARL13B (ARF like GTPase 13B)
- DEGS1 (delta 4-desaturase, sphingolipid 1)
- GALNT5 (polypeptide N-acetylgalactosaminyltransferase 5)
- NOL3 (nucleolar protein 3)
- BCL3 (BCL3 transcription coactivator)
- ALG10B (ALG10 alpha-1,2-glucosyltransferase B)
- UNKL (unk like zinc finger)
- ADARB1 (adenosine deaminase RNA specific B1)
- PARP8 (poly(ADP-ribose) polymerase family member 8)
- SCNN1A (sodium channel epithelial 1 subunit alpha)
- PLAUR (plasminogen activator, urokinase receptor)
- FAM241A (family with sequence similarity 241 member A)
- GRAMD1A (GRAM domain containing 1A)
- TRIM7 (tripartite motif containing 7)
- TTC9C (tetratricopeptide repeat domain 9C)
- TOMM5 (translocase of outer mitochondrial membrane 5)
- SNTA1 (syntrophin alpha 1)
- SIAH2 (siah E3 ubiquitin protein ligase 2)
- STK25 (serine/threonine kinase 25)
- ABTB2 (ankyrin repeat and BTB domain containing 2)
- RRAGC (Ras related GTP binding C)
- FBXO44 (F-box protein 44)
- ATP6V1F (ATPase H+ transporting V1 subunit F)
- ACVR2A (activin A receptor type 2A)
- CD81 (CD81 molecule)
- CNEP1R1 (CTD nuclear envelope phosphatase 1 regulatory subunit 1)
- ZSCAN20 (zinc finger and SCAN domain containing 20)
- SESN1 (sestrin 1)
- PHLPP2 (PH domain and leucine rich repeat protein phosphatase 2)
- ARFRP1 (ARF related protein 1)
- RFNG (RFNG O-fucosylpeptide 3-beta-N-acetylglucosaminyltransferase)
- BHLHA15 (basic helix-loop-helix family member a15)
- PLCB4 (phospholipase C beta 4)
- ELK3 (ETS transcription factor ELK3)
- S100A16 (S100 calcium binding protein A16)
- DES (desmin)
- CAPZB (capping actin protein of muscle Z-line subunit beta)
- PTBP1 (polypyrimidine tract binding protein 1)
- GCNT1 (glucosaminyl (N-acetyl) transferase 1)
- BCL2L12 (BCL2 like 12)
- TPST1 (tyrosylprotein sulfotransferase 1)
- ADGRF1 (adhesion G protein-coupled receptor F1)
- BET1L (Bet1 golgi vesicular membrane trafficking protein like)
- C18orf32 (chromosome 18 open reading frame 32)
- CHST3 (carbohydrate sulfotransferase 3)
- ABRAXAS1 (abraxas 1, BRCA1 A complex subunit)

Link: https://pubchem.ncbi.nlm.nih.gov/compound/656734
